Gene set: dimethadione-5668
Species: Homo sapiens
Database: Harmonizome dataset CMAP Signatures of Differentially Expressed Genes for Small Molecules
Set type: small molecule perturbation
Association: gene-small molecule associations by differential expression of gene following small molecule perturbation
Measurement: gene expression by microarray

Increased expression (99):
CCDC102B, DNMT3A, SQSTM1, TEF, PCDH11Y, MYCL, HCRTR2, SH3BP2, SDC2, PITX1, MZF1, BCL2A1, MAST3, PADI3, YPEL1, PMAIP1, NRSN2, TMPRSS11E, TAGLN3, FOXN3, ECE1, TEX15, BEGAIN, KCNH2, ABCA2,
PTX3, SEMA3B, SGCB, PXN, SEMA4G, STXBP5L, PRM2, ELSPBP1, XRCC6, BTBD8, MAOB, INHBE, GGA3, RAB30, VPS9D1, FZR1, PCDHGB5, LAG3, MFAP2, EXOSC2, UCP1, TENM1, ACOT11, GADD45B, SYT12,
PLEKHO2, GABRA2, HLA-J, CXCR4, BTN2A1, UMPS, NRF1, DTX2, NF1, PRKG2, ERP44, CPLANE2, PCLO, TPSG1, KCNMA1, NEUROD4, KLF1, PCDHGC3, MEAK7, EMC3, TP53I11, KCTD13, GABARAPL1, EGR3, MIR9-1HG,
PRLR, HPGD, GPR135, DAB2, SLC25A30, FADS2, SMG5, ZFP2, CD101, CTSF, IGLV4-60, UNC13A, POU2F2, NF2, IFI44, TCEAL9, MAGI2, CALD1, SULT1C2, TJAP1, CNOT4, LRP12, RUNDC3A, FHL1

Decreased expression (99):
GLCE FBXO22 SLC5A2 PCOTH TASL VAV1 BMP4 SUPT3H CTDSP1 ZNF606 CCDC25 IFIT1 FSTL3 CHST2 FSD1 TSC22D4 PSG4 HTR1E VPS50 CSRP3 TDRD12 LIME1 CSF1R CFD AIM2
ERCC6 MITF CLSTN2 UNC93B1 ZNF16 DDIT3 CBX8 KCNF1 RUSC2 CYP2B7P HOXA6 FURIN CDHR2 JUNB OPRPN ISG20 ZNF286A SLC12A5 JHY RARRES2 RNF31 SCHIP1 PGBD5 ARRB1 VAX2
KYAT1 OR7E47P PITX2 SCN10A FAM169A ITGA5 ARMCX4 LRRC20 ZBTB48 POM121 FARP2 FAM186A IFI27 CLIP4 PTPN14 HSD17B11 IFT54 IFI35 CCDC85C H3C2 GSTA4 TIGD6 NAG18 EPB41L5 LTC4S
VPS33A IKZF5 ZNF423 ERN2 CHST10 PODNL1 PRELID3A TLR5 ACSL5 CLEC4E PADI1 SOX12 BST2 EN2 BAHCC1 KLHL29 B3GNT4 TBR1 IFNGR2 TREM1 CCP110 DIXDC1 DAPP1 CYP26A1
